Silenced gene: HNRNPL
Species: Homo sapiens
Database: CM4AI KOLF21J CRISPRi Gene Perturbation Atlas, Harmonizome

Up-regulated genes (271):
ABCA13, ACADS, ACIN1, ADIPOR1, AGT, AGXT2, AIFM3, AJM1, AKAP3, ALDH1A2, AMDHD1, ANKRD2, ANKRD34A, ANKRD53, ANKRD61, ANKRD65, AP1S2, APOBEC3H, ARMC12, AXDND1, B3GNT6, BAHCC1, BARX1, BST1, BTBD18,
C10orf105, C11orf91, C17orf100, C17orf58, C1orf167, C1orf87, C2orf80, C7, C9orf152, CAMP, CASZ1, CBLN1, CCDC116, CCDC178, CCDC198, CCDC63, CCDC88B, CCDC97, CD27, CD48, CDH22, CDHR5, CEACAM4, CELA2B, CELF6,
CEP112, CFAP206, CIITA, CIMIP4, CIST1, CLC, CMPK2, CNTN3, CNTN5, COL15A1, COX6C, CPB2, CRYGS, CTXND2, CXCR4, DHRS2, DNAJC5G, ELL3, EPHA3, EPHA8, ERICH6B, ERN2, ESCO1, EVPL, FAM153A,
FAM229A, FAM3D, FAM78A, FASTKD3, FIGLA, FUT3, FZD9, GAD1, GFI1B, GJA9, GJB3, GLB1L2, GLIPR1L2, GPR26, GPR82, GSDMA, GTSE1, GUCY2F, H1-1, H3-7, HAPSTR2, HCRTR1, HELT, HHIP, HNRNPLL,
HSBP1L1, IGSF23, IL15RA, IL4, ITGA10, ITGB1BP2, KBTBD12, KCNJ8, KCNMB1, KCTD21, KHDC3L, KIF12, KIF23, KLK5, LARP7, LCN15, LDHAL6A, LGALS14, LMAN1L, LONRF2, LOXHD1, LPIN2, LRRK2, LRRN4CL, LSS,
LVRN, LYG1, LYST, MAPK11, MATCAP2, MCHR1, MEP1B, METTL15, MLF2, MMP12, MMP24OS, MS4A13, MSANTD1, MSTN, MTG1, MYEOV, NBN, NBPF14, NIPAL4, NIPSNAP3B, NOS2, NOTUM, NPFF, NPY, NR2F1,
NTF4, NXN, OC90, OR14A16, OR2AG2, OR2F1, OR8B8, OR9H1, PABIR3, PARS2, PAX3, PCDH19, PCDHB10, PCDHB3, PF4V1, PGA5, PHC3, PHYHIPL, PIF1, PJVK, PKD2L1, PLAC8, PLEK2, PLIN2, PMP2,
PNMA8B, PNPLA1, PNPLA6, PODNL1, POU3F4, PRPH, PTGDR2, PTGFR, PTN, RASA4B, RASGRF1, RASSF9, REL, RGS11, RIOX1, RND1, RNF11, RNF113B, RPL4, RPS27, S100A2, S100Z, SAFB2, SAMD11, SAP25,
SCNN1D, SCT, SEC14L3, SEPTIN12, SFTA2, SIGLEC9, SLC16A3, SLC17A3, SLC22A5, SLC27A1, SLC2A13, SLC2A2, SLC39A4, SLC4A2, SLC5A4, SLC5A7, SLC60A2, SLC6A3, SPATA9, SPATS1, SPDYC, SPESP1, SPHK1, SPRY1, SSC5D,
STAB1, STMND1, SULT1A2, SVEP1, SYNPO2L, SYT15, SYTL5, TAMALIN, TAS2R30, TBX19, TBX6, TDRD1, TFPI, THBD, TIGD3, TLDC2, TLL2, TOMM40L, TRIM14, TRPC6, TSHR, TTC16, TTC21B, TTC24, TTLL11,
TUBB6, TXNDC16, UBE2D4, UBQLNL, UGP2, UPK3B, UROC1, VCX, VDR, VTI1B, VXN, WAPL, WBP4, WDR17, ZDHHC23, ZNF236, ZNF319, ZNF600, ZNF706, ZPBP, ZW10
